rescinnamine
Homo sapiens, DSigDB

Evidence: expression signature from Connectivity Map microarrays

Down in HL60 cells (1):
ADRB2

Up in HL60 cells (8):
- EGR3 (early growth response 3)
- THBS1 (thrombospondin 1)
- CCL20 (C-C motif chemokine ligand 20)
- IL1B (interleukin 1 beta)
- MIR612 (microRNA 612)
- NR4A2 (nuclear receptor subfamily 4 group A member 2)
- NR4A3 (nuclear receptor subfamily 4 group A member 3)
- NEAT1 (nuclear paraspeckle assembly transcript 1)

Up in MCF7 cells (24):
- SLC2A6 (solute carrier family 2 member 6)
- LSS (lanosterol synthase)
- CCNG2 (cyclin G2)
- DDIT4 (DNA damage inducible transcript 4)
- IFITM2 (interferon induced transmembrane protein 2)
- IFI6 (interferon alpha inducible protein 6)
- HMGCR (3-hydroxy-3-methylglutaryl-CoA reductase)
- IL21R (interleukin 21 receptor)
- MIR612 (microRNA 612)
- SCD (stearoyl-CoA desaturase)
- PCK2 (phosphoenolpyruvate carboxykinase 2, mitochondrial)
- NEAT1 (nuclear paraspeckle assembly transcript 1)
- IFITM1 (interferon induced transmembrane protein 1)
- INSIG1 (insulin induced gene 1)
- IFI27 (interferon alpha inducible protein 27)
- HMGCS1 (3-hydroxy-3-methylglutaryl-CoA synthase 1)
- LPIN1 (lipin 1)
- GDF15 (growth differentiation factor 15)
- MSMO1 (methylsterol monooxygenase 1)
- SQLE (squalene epoxidase)
- NUPR1 (nuclear protein 1, transcriptional regulator)
- MVD (mevalonate diphosphate decarboxylase)
- CHAC1 (ChaC glutathione specific gamma-glutamylcyclotransferase 1)
- SLC7A11 (solute carrier family 7 member 11)
